Gene set: CPC006 SW620 6H-hli 373-10.0
Species: Homo sapiens
Database: Enrichr library LINCS L1000 Chem Pert
Set type: genes differentially expressed after treatment with a drug or compound
Resource: https://clue.io/

Up-regulated or higher (42):
BABAM2, CREB3L1, C2, ACD, GULP1, UBR5, DUSP3, AKAP13, EDEM1, REEP5, ATP6V1C1, ZNRF4, METRN, MRPS16, RAB11B, CCDC106, RAI14, CFLAR, HDC, ASPN, ATG9A, PRPF4, RREB1, REEP4, TICAM1,
ZNF839, KCNS1, ATP2B2, XPNPEP2, ASRGL1, IL16, ARID4B, NUP214, PKP3, CPSF4, GNAT1, SLC27A3, L1CAM, CDC45, IGF1R, AUP1, ZNHIT3

Down-regulated or lower (26):
- CLTA (clathrin light chain A)
- ZNF821 (zinc finger protein 821)
- CLDN7 (claudin 7)
- ITM2B (integral membrane protein 2B)
- ADCY2 (adenylate cyclase 2)
- CD40 (CD40 molecule)
- TJP1 (tight junction protein 1)
- BCR (BCR activator of RhoGEF and GTPase)
- BNC2 (basonuclin zinc finger protein 2)
- CPS1-IT1 (CPS1 intronic transcript 1)
- KIF18B (kinesin family member 18B)
- PSMG1 (proteasome assembly chaperone 1)
- FGA (fibrinogen alpha chain)
- DNAJB5 (DnaJ heat shock protein family (Hsp40) member B5)
- CREM (cAMP responsive element modulator)
- ALDH6A1 (aldehyde dehydrogenase 6 family member A1)
- GINS1 (GINS complex subunit 1)
- COPZ2 (coat protein complex I subunit zeta 2)
- CASP10 (caspase 10)
- LCOR (ligand dependent nuclear receptor corepressor)
- APOOL (apolipoprotein O like)
- CHD3 (chromodomain helicase DNA binding protein 3)
- ASPH (aspartate beta-hydroxylase)
- ATP2B4 (ATPase plasma membrane Ca2+ transporting 4)
- APBB2 (amyloid beta precursor protein binding family B member 2)
- NRIP1 (nuclear receptor interacting protein 1)
